Organism: Rattus norvegicus
Source: Enrichr library DrugMatrix
Set type: genes differentially expressed in rat or human cells and tissues after a compound
Resource: https://ntp.niehs.nih.gov/drugmatrix/

Up-regulated or higher (310):
Coq10a, Mpst, Ftcd, Adh4, Sdc2, Stac3, Ttn, Psme1, Atp5mf, C9, Mrpl43, Fyttd1, C1qa, Tmed9, Cyp2c6, Cyp8b1, Aox1, Fth1, Dpyd, Rpl35a, Bsg, Apoa5, Fbxo9, Fuca1, Pbld1,
Dus1l, Apoc1, Psmc2, Vtn, Txndc15, C3, Cela1, CES5, Thap3, Dhrs3, Cp, Nrbp2, Mrps33, Galm, Tnf, Serpina3n, Gnmt, Tmem205, Stx5, Atp5f1a, Acaa2, Hadh, Cog4, Acadl, Tmem150a,
Akr1a1, Lypla1, Rnd2, Napa, Hsd17b10, Rpsa, Pex39, Hacl1, Abat, Clta, Hp, Cxcl12, Fmo1, Lamtor2, Raly, Fbxw5, Trappc6a, Fahd2a, Usp18, Echdc2, Enpp2, UGT1A6, HSD3B, Acads, Ndfip1,
Pxmp2, Cyp3a18, Tst, Tmt1a, Abtb1, Xylb, Tmem53, Bnip3l, Cdh17, Psmb7, Rps15, Azgp1, Lamtor4, RGD1309362, Fetub, Proc, Timm13, Ahcy, Anapc11, Plekhb1, Mrps23, Irf7, Gsap, Rida, Amfr,
Adra2b, Gamt, Cyp4f6, Thtpa, Decr1, Slc46a1, C10h5orf15, Alad, Slc22a7, Osgin1, RGD1564906, Selenoi, Pc, Etfb, Pold4, Slco2b1, Hsd3b7, Asgr2, Tmem256, Papss2, Map2k5, Rab17, Rab29, Kdelr1, Selenbp1,
Exosc4, Abhd2, Ces1e, Depp1, Isca2, Hexa, Oas1k, Psmd13, Isoc2b, C1s, Pfdn5, Kank1, Glrx3, Rpl12, Rps17, Tmem14c, Sod1, Anpep, Oaf, Slc19a2, Nit1, Ndufa3, Cnppd1, Cyp2a2, Snrnp27,
Sephs2, Naxd, Gabarap, Emc3, Acp2, Cops4, Rfc1, Bri3, Smpdl3a, Slc22a18, Glyatl2, Ltap1, Cdo1, Itih4, Pck1, Plbd2, Psmd4, Cfi, Tmem208, Prodh1, Dram2, Glod5, Sts, Fcgrt, Adtrp,
C5h1orf50, Pabir1, Tpsb2, Cops9, Churc1, Apoe, Lamp2, Tmem147, Cd302, Gcgr, Cpn1, Yipf1, Park7, Gjb1, C2, Mvk, Rcl1, Pacc1, Slc66a2, Gsta2, Asgr1, Id2, Serpina3c, Gucy1b2, Atp6v1f,
Ndufs7, Cmc1, Pigr, Atp6v0b, Ubxn6, Mrpl16, Bola1, Popdc2, Apoa2, Cyp2f4, Arpin, Tmem223, Lipc, Eci3, Psmb4, Agpat2, Ttc19, Eef2, Nop53, Grhpr, Use1, LOC679725, Lhpp, Nme3, Cpt1a,
Rnf130, Sigmar1, Sft2d2, Pts, Cyp3a9, Gstt3, Commd5, As3mt, Inmt, Creg1, Rbis, Tacr1, Jade1, Nlgn2, Lcat, Nr1h3, Ca5a, Tpt1, Eif4a1, Serpina3m, Stmp1, Spp2, Timm10, Cyp2e1, Ctsl,
Rps10, C1qb, Hsd17b2, Macrod1, Gchfr, Arf5, F10, Khk, Esd, Dnpep, SULT1C1, Stard10, Hao2, Bag3, Slpi, Nop10, Npc2, Rpl39, Cyp3a23-3a1, Exosc5, Agt, Hmga2, Ang, Rpl32, Ctsf,
Lamp1, Retsat, Mmd2, Dcxr, Amacr, Fgb, Serping1, Rpl29, Adgra3, Lrp1, Swi5, Apol9a, Ndufb7, Upb1, Cyp51, Pop5, Rpl10, Slc22a1, Rpl6, Wfdc2, Glul, Atg12, Cyp7a1, Slc27a2, Cox7b,
Aldh6a1, Mvd, Pon1, Son, Ca3, Abcb11, Cmtr1, Cideb, Nit2, Dgcr6

Down-regulated or lower (290):
Aadac, Abhd8, Abi1, Acad8, Acadm, Acadvl, Acly, Acox1, Acsl4, Acta2, Adamts1, Adh1c, Adi1, Akap4, Akr1c14, Akr1d1, Akr7a3, Alb, Aldh3a2, Anapc2, Anxa1, Apcs, Apoa1, Arap1, Asic3,
Aspg, Atp1b1, Atp5f1c, Atp5mc2, Atp5mc3, Atp5pb, Atp5po, Atp6ap2, Avpr1a, Baat, Babam2, Bcap31, Bckdhb, Bkgd, Btf3, Bzw1, C13h1orf115, C17h6orf62-ps1, C18h18orf32, C1qbp, C4bpb, C5h1orf210, Calm2, Canx, Ccdc47,
Ccdc80, Ccl6, Cd1d1, Cdc42, Cdh1, Cdkn1a, Cebpa, Cept1, Ces1c, Cib1, Cisd1, Clk4, Clpx, Clu, Col4a1, Comt, Cox14, Cox5a, Cpb2, Creld2, Crem, Crot, Csad, Cth, Ctsc,
Cycs, Cyp1a2, Cyp2c11, Cyp2c22, Dab2ip, Dapk1, Ddc, Degs1, Dio1, Dlat, Dnajc15, Dnase1l3, Dpys, Dstn, Dusp11, Eef1b2, Egfr, Eif5, Eln, Enpep, Enpp3, Ephx1, Erp29, Faap24, Fabp7,
Fads1, Fasn, Fgf9, Fkbp11, G0s2, Gars1, Gbe1, Gc, Gck, Gclc, Gclm, Gda, Gfm1, Ghdc, Gnpnat1, Gstm1, Gsta3, Hacd2, Havcr1, Hbs1l, Hmgn1, Hnrnpk, Hnrnpm, Hprt1, Hrg, Hspa5,
Hspe1, Icam1, Immt, Insig2, Irf2bpl, Katnbl1, Pnp, Kynu, Ldha, Ldhal1, Lman1, LOC100125365, LOC120102456, LOC685548, Ltbp4, Lypla2, Mag, Mal2, Mat1a, Mbl1, Mdh2, Me1, Mfsd2a, Mgst1, Mif,
Mpc1, Mrfap1, Mrps16, Mrps5, Mrps7, Msmo1, Mtarc1, Mtarc2, Mtch2, Myadm, Myh9, Ndufa5, Ndufb11, Ndufb5, Nedd4, Nedd8, Nipsnap1, Notch2, Npm1, Nptxr, Nqo1, Nr1h4, Nrep, Nsdhl, Nudt4,
Nudt7, Nupr1, Osbpl9, Otc, P4hb, Pah, Pecr, Pemt, Perp, Pfkfb1, Pgam1, Pgap6, Pgk1, Pgm2, Pgrmc1, Phb2, Pitpnb, Pklr, Plac8, Plekhf1, Pmvk, Pnrc1, Polg2, Ppa1, Ppp1r3c,
Prdx1, Prodh2, Psma4, Psma5, Psma6, Psmg1, Pttg1ip, Rab11a, Rab38, Rarres2, Rbp1, RGD1561181, RGD1563521, Rnase4, Rnf10, Rpl10a, Rpl21, Rpl23, Rps11, Rps19, Rps20, Rps3a, Rps6, Rraga, RT1-Da,
S100a16, Samm50, Sar1b, Sc5d, Scp2, Sec11a, Sec22b, Selenop, Selenow, Serpind1, Serpini2, Sert1, Shmt2, Slc2a2, Slc37a4, Slc38a2, Slc40a1, Smad5, Smim14, Smpd1, Snw1, Snx3, Sod2, Sparc, Spcs3,
Sptbn1, Srd5a1, Stat3, Stmn1, Sub1, Sult1a1, Sult1e1, Sumo3, Sypl1, Tarbp2, Tbca, Tcp1, Tent2, Tfrc, Thada, Timm23, Tln2, Tmed10, Tmed2, Tmed7, Tmem176a, Tmem50a, Tnfrsf9, Tob2, Tram1,
Tsku, Ttc13, Tubb4b, Txn1, Txnip, Ugdh, Ugp2, Ugt2b15, Uqcrc2, Uso1, Vdac2, Vps29, Zfand6, Zfp36l1

Set: Roxithromycin-312 mg/kg in CMC-Rat-Liver-1d
